Gene list: CDY2A
Species: Homo sapiens
Database: Harmonizome dataset CM4AI KOLF21J CRISPRi Gene Perturbation Atlas
Description: chromodomain Y-linked 2A (NCBI Entrez Gene Database, 9426)
Set type: gene perturbation
Association: gene-gene perturbation associations by differential expression of gene A following perturbation of gene B
Measurement: gene expression by RNA-seq

Increased expression (276):
PIK3R6, FAM3D, INHBA, ADGRG3, RSPH4A, SYCE3, NUPR1, DHH, NOTUM, THRSP, ZNF843, STX11, FMO1, C10orf67, PLGLB1, PTGDR, STAR, OR2A12, AMBP, FAM110D, OR52E5, NHLH1, TMPRSS4, ACSBG2, EQTN,
VEGFD, HLA-G, TMEM176B, GSTM2, SIRPB2, LDHAL6A, OR2AG2, CHST5, IRF2-DT, MB, CLDN9, KRTAP4-1, BTBD16, ALOX15, PNLDC1, CCDC89, TIE1, IL36G, UGT1A8, LIPK, NR4A3, CEACAM20, ZNF764, MS4A6A, ANXA8,
ANGPTL5, CYP3A4, SERPINA10, LANCL3, TMEM88, HOXD11, LPO, NLRP3, SPAM1, TNFSF15, RNF183, NXPE1, CELF6, FXYD3, SOST, HRG, ACTL10, MS4A4A, SLC35G5, CD68, CCL5, TRPV3, MS4A4E, SIX6, CST11,
CARD18, F8A3, C11orf87, TNFAIP3, GIMAP8, MUC5B, TAL2, MYCT1, TAS2R19, GABRA1, PAX5, CRX, ZNF98, CSNK2A3, RS1, OR2A25, SLC35G6, CASP4, GALR2, PTGS2, MUC20, RAET1E, PNOC, SKOR1, COL19A1,
CX3CR1, NDRG1, SIX3, UCN2, CDKN2B, EMP1, KCNV1, CIROZ, AMN, CLEC9A, KY, PCDHGA9, AGAP2, B4GALNT1, CYP24A1, TTC16, GTF2A1L, PCDHGA4, SCGB1D2, OR52K1, VWA3A, ISL1, CYP26B1, CNGB3, AVPR1A,
PTH1R, DLX3, SFTA2, SYT5, CIMAP1B, LRRC8C-DT, LRRC24, GALNTL6, SPATA31H1, SLC36A3, CCDC70, SPAAR, GAS2L2, SULT1B1, PHF24, DEPP1, BCL2L15, LY6G6D, DNAAF8, SERTM2, OTP, SLC17A8, SLX1A, STMND1, TBC1D28,
DNAJC22, PTH, TRIM29, PRSS54, ZNF679, LRRC73, PRRX1, AOC3, POTEI, ALLC, ATP6V0D2, TMEM45B, SH3TC2, CETP, PLB1, DEFB134, CHRM4, ANKRD62, GDF7, TAF9B, SPATA31A1, CLRN1, CXCR5, CXCR6, RTBDN,
RNASE10, UGT2B17, EHF, EFCAB3, CH25H, CPO, MAGEA11, ROPN1, ACE2, DLK1, DYNAP, ACOX2, HTR3B, HUS1B, CLC, RASGEF1C, MCOLN2, OTUD7A, ADGRA2, GPR108, CHD5, ABCA7, DLGAP3, SNCG, RAD51B,
GRIA4, CPLX1, GPR87, VENTX, EYA4, MMP19, PRR19, LPCAT3, EPB41L4A, LPIN3, GEMIN7, ANKRD17, TBC1D1, EFNA5, NR6A1, ROCK1, QTRT1, ACBD4, DNAJC27, POU2F2, TP53BP2, TRHR, FBXL18, NBEA, FBXL7,
MS4A12, SPC24, RRBP1, TMSB15B, TMEM92, CELA2B, KCNH8, SGCE, ZMYM1, ZNF443, CDC23, TMEM141, RDH10, TMEM100, TBPL1, DNAAF10, RSRP1, DERL1, COPG1, RNF146, NPTXR, SMAD3, PLSCR1, IVD, HJV,
ASPG, KCTD10, ITPRID2, ROBO1, NIP7, DNMT3B, NEK11, PTPRZ1, NLRX1, RYK, ZNF70, PLEKHG3, KRR1, NLGN4X, HIP1R, USE1, BIRC5, OSTM1, FOXD3, ZSCAN2, PHAX, SAP30BP, UBE2D2, ADGRL3, ACTR3,
FOSL2

Decreased expression (122):
VSTM2A, ABLIM3, SMIM17, GUCY1B1, GUCY2D, NAP1L5, CA9, BMX, MBOAT4, GATA5, RAD21L1, CD70, KCNS1, TLCD2, FETUB, FXYD2, TDRD1, LMO1, CXCL2, GPR26, SULT6B1, THSD1, IL15RA, MAP1LC3C, UPK3B,
ANKRD61, ADPRHL1, PDLIM2, NMUR1, COL17A1, H3-5, DEFB131B, PCDHGA7, INSL6, LMX1B, H1-6, LY96, RASSF10, ABTB1, IQCC, BDP1, HECTD4, NSA2, PPM1F, TGFBR3, SLC10A7, ALG11, MAT1A, LIX1L, SMIM3,
BLVRB, PCSK4, APIP, IGFBPL1, ASB2, MOGAT3, ABI3BP, CCDC62, PGBD4, TRIL, SHC2, DGCR8, CTSH, ARMCX3, UROD, RENBP, DYNLT5, CSTF3, CYCS, AGPAT2, LEPROT, PROKR1, GLRB, ANXA9, SPG21,
MRPL30, NOXRED1, SMNDC1, SHROOM3, PLCL2, RASL10A, ACOT6, FN1, MSH5, ATP6V0A4, TBC1D25, GMNN, TTYH3, POGK, SFMBT2, PPP1R9B, DTYMK, PPM1A, FKRP, ERG, APBA1, DBN1, AMPD2, TMEM64, CTHRC1,
CALD1, EIF2B4, TRIM16, SIKE1, FBXL6, TXNDC17, SETD7, RXRA, INTS10, HPN, NUP93, MDGA2, MCM7, RNF207, ARF3, WDR5, JMJD6, UNC93B1, S100A6, STAT5B, COG8, FKTN
